Organism: Homo sapiens
Source: Enrichr library LINCS L1000 Chem Pert
Set type: genes differentially expressed after treatment with a drug or compound
Resource: https://clue.io/

Up-regulated or higher (90):
ZNF451, CCDC91, C11orf71, ITPR1, ARPC2, DPH2, ATG3, LAP3, BCL6, CACNB1, ZNF816, LGI1, OR10J1, GPR88, HEBP1, CYTH1, CYP1A2, ESR1, APEH, ATP6V0E1, FBXL12, FLNA, CD58, IL1R2, PIN1,
ABHD2, INPP5B, L1CAM, ADRA2A, GTF2H2B, MAP2K2, EIF3M, CUL5, PRCP, APOBEC3B, TGFBR2, CASP1, ZNF813, CCDC144A, PLS1, GSTZ1, PREPL, HS3ST3A1, DDX31, TMEM132A, NPHP4, ABCE1, BTBD2, LDB1, ASB4,
MAP4K5, SORBS3, CCNB2, KCNQ1, FOXF1, TRIM13, DNAJC6, APOBEC3A, FLT1, SHTN1, GJD2, DGCR6L, ACAA2, MAB21L1, NR0B2, USP14, MTMR1, CREBBP, ETF1, APOE, DCAF6, FRZB, WSB1, IL21R, ARFIP1,
APBA1, PNOC, DSN1, ABI2, TBX10, ADAP1, DLGAP4, BUB1, TIPARP, ADRA2B, BCAP29, ERAL1, CALU, CCDC25, ARID5B

Down-regulated or lower (68):
- EIF4EBP1 (eukaryotic translation initiation factor 4E binding protein 1)
- ALOX12 (arachidonate 12-lipoxygenase, 12S type)
- LHX1 (LIM homeobox 1)
- CARMIL1 (capping protein regulator and myosin 1 linker 1)
- DEPDC5 (DEP domain containing 5, GATOR1 subcomplex subunit)
- H2BC8 (H2B clustered histone 8)
- GYG2 (glycogenin 2)
- BET1 (Bet1 golgi vesicular membrane trafficking protein)
- CDC16 (cell division cycle 16)
- ACTL8 (actin like 8)
- NUP93 (nucleoporin 93)
- TMEM97 (transmembrane protein 97)
- SMC4 (structural maintenance of chromosomes 4)
- APOBEC1 (apolipoprotein B mRNA editing enzyme catalytic subunit 1)
- IL6ST (interleukin 6 cytokine family signal transducer)
- CALY (calcyon neuron specific vesicular protein)
- AGPAT4 (1-acylglycerol-3-phosphate O-acyltransferase 4)
- SH3BP5 (SH3 domain binding protein 5)
- CD7 (CD7 molecule)
- ARL1 (ARF like GTPase 1)
- NPC1 (NPC intracellular cholesterol transporter 1)
- BOP1 (BOP1 ribosomal biogenesis factor)
- NOS3 (nitric oxide synthase 3)
- EED (embryonic ectoderm development)
- PROS1 (protein S)
- LAGE3 (L antigen family member 3)
- ERBB2 (erb-b2 receptor tyrosine kinase 2)
- ASB1 (ankyrin repeat and SOCS box containing 1)
- BCAT1 (branched chain amino acid transaminase 1)
- GPX7 (glutathione peroxidase 7)
- LMX1B (LIM homeobox transcription factor 1 beta)
- PAFAH1B3 (platelet activating factor acetylhydrolase 1b catalytic subunit 3)
- AGXT (alanine--glyoxylate aminotransferase)
- PRPF18 (pre-mRNA processing factor 18)
- CDKN2D (cyclin dependent kinase inhibitor 2D)
- BSPRY (B-box and SPRY domain containing)
- TNIP1 (TNFAIP3 interacting protein 1)
- CRK (CRK proto-oncogene, adaptor protein)
- MELK (maternal embryonic leucine zipper kinase)
- IL1B (interleukin 1 beta)
- DUSP3 (dual specificity phosphatase 3)
- TGFBR2 (transforming growth factor beta receptor 2)
- PSME2 (proteasome activator subunit 2)
- RAC2 (Rac family small GTPase 2)
- ASAH1 (N-acylsphingosine amidohydrolase 1)
- ATP6V1D (ATPase H+ transporting V1 subunit D)
- H2AC8 (H2A clustered histone 8)
- GPRASP3 (G protein-coupled receptor associated sorting protein family member 3)
- ZSCAN12 (zinc finger and SCAN domain containing 12)
- ATP2A3 (ATPase sarcoplasmic/endoplasmic reticulum Ca2+ transporting 3)
- CA14 (carbonic anhydrase 14)
- GUCY1A2 (guanylate cyclase 1 soluble subunit alpha 2)
- AKT1 (AKT serine/threonine kinase 1)
- ARHGAP35 (Rho GTPase activating protein 35)
- KLK8 (kallikrein related peptidase 8)
- ASMT (acetylserotonin O-methyltransferase)
- NOSIP (nitric oxide synthase interacting protein)
- GPR176 (G protein-coupled receptor 176)
- DAXX (death domain associated protein)
- GABRA4 (gamma-aminobutyric acid type A receptor subunit alpha4)
- TOP2A (DNA topoisomerase II alpha)
- CD47 (CD47 molecule)
- FDFT1 (farnesyl-diphosphate farnesyltransferase 1)
- ATP9A (ATPase phospholipid transporting 9A)
- FOLH1 (folate hydrolase 1)
- DCAKD (dephospho-CoA kinase domain containing)
- SNCA (synuclein alpha)
- BAHD1 (bromo adjacent homology domain containing 1)

Gene list: CPC017 A549 24H-clobetasol propionate-10.0
